CPD002 MCF7 6H-folinic acid calcium salt-10.0
Homo sapiens, Enrichr library LINCS L1000 Chem Pert

Set type: genes differentially expressed after treatment with a drug or compound
Resource: https://clue.io/

Up-regulated or higher (42):
- ARHGAP28 (Rho GTPase activating protein 28)
- GABBR2 (gamma-aminobutyric acid type B receptor subunit 2)
- IKBKB (inhibitor of nuclear factor kappa B kinase subunit beta)
- TM9SF2 (transmembrane 9 superfamily member 2)
- CDC42EP1 (CDC42 effector protein 1)
- PHC1 (polyhomeotic homolog 1)
- ALX3 (ALX homeobox 3)
- CLDN18 (claudin 18)
- IGHMBP2 (immunoglobulin mu DNA binding protein 2)
- PNLIPRP2 (pancreatic lipase related protein 2 (gene/pseudogene))
- KIF18B (kinesin family member 18B)
- LSM14A (LSM14A mRNA processing body assembly factor)
- ARHGAP32 (Rho GTPase activating protein 32)
- ZNF83 (zinc finger protein 83)
- MRPS2 (mitochondrial ribosomal protein S2)
- MOCS2 (molybdenum cofactor synthesis 2)
- LOX (lysyl oxidase)
- PDE4DIP (phosphodiesterase 4D interacting protein)
- KLRD1 (killer cell lectin like receptor D1)
- MEAK7 (MTOR associated protein MEAK7)
- COL4A3 (collagen type IV alpha 3 chain)
- DCUN1D4 (defective in cullin neddylation 1 domain containing 4)
- BAZ2A (bromodomain adjacent to zinc finger domain 2A)
- PRR16 (proline rich 16)
- KLC2 (kinesin light chain 2)
- ANK2 (ankyrin 2)
- KCNQ2 (potassium voltage-gated channel subfamily Q member 2)
- TLE1 (TLE family member 1, transcriptional corepressor)
- AKR1A1 (aldo-keto reductase family 1 member A1)
- HFE (homeostatic iron regulator)
- CACNA1D (calcium voltage-gated channel subunit alpha1 D)
- DKK3 (dickkopf Wnt signaling pathway inhibitor 3)
- MACF1 (microtubule actin crosslinking factor 1)
- BICD2 (BICD cargo adaptor 2)
- PPP1CA (protein phosphatase 1 catalytic subunit alpha)
- RPAP1 (RNA polymerase II associated protein 1)
- CTDP1 (CTD phosphatase 1)
- IL27RA (interleukin 27 receptor subunit alpha)
- NRXN3 (neurexin 3)
- CTDSP1 (CTD small phosphatase 1)
- PPP2R5D (protein phosphatase 2 regulatory subunit B'delta)
- AKIRIN2-AS1

Down-regulated or lower (31):
ABHD2 ACTL7A ADGRE5 AGRN ATXN10 BCAT2 C6orf62 CA14 CASP1 CETN3 CLIC4 CMPK1 CPNE3 CYP51A1 DDX27 DIAPH1 DKFZP547G183 EIF1AX EPS8L1 EXT1 GNG5 H2AC11 HNRNPH2 HNRNPL ID2
IGFBP1 LGR5 NIBAN1 NUBP2 SERPINE1 TBC1D31
